Silenced gene: MRPL55
Species: Homo sapiens
Database: CM4AI KOLF21J CRISPRi Gene Perturbation Atlas, Harmonizome

Up-regulated genes (233):
TMC2, CHRNA10, TNFRSF6B, ECM1, C2orf72, DDX10, KCNA7, CSNK1E, ZMYND15, CDHR4, TMEM79, ENGASE, CIMIP2C, NTSR1, CIMAP1D, CCDC83, OOSP1, CLIP4, CDH6, UNC13B, ARHGAP20, TBC1D3B, MAB21L2, GNG13, CEBPA,
C1QTNF2, FTCD, EBF2, TXNDC8, HEYL, RPS8, CCDC32, ZCCHC12, P2RX7, TMEM218, PRODH2, RNF181, AIPL1, SMIM43, CCDC13, SPINT3, TNC, ATG12, CXCR6, RPS20, SKAP1, TNFAIP6, OR9A2, NXPH3, INO80D,
RPS12, BRD9, KIF18A, C20orf144, MMP12, TCERG1, EIF3F, CCL5, BTNL9, MIA, TTLL11, RPL14, SLC16A6, TRIM55, LRRC36, DENND10, SLC45A2, TRNP1, TDRP, SPG7, CABP4, CLEC18B, GAL, CCDC141, TRIM50,
G6PC2, MAEL, E2F5, SLC4A1, KBTBD3, CD96, AGT, CCL27, CDHR3, SPMIP1, GNA12, RPL12, ARAF, PCDHGA8, COMTD1, TIGD3, SMTNL1, CHRDL1, AIFM3, CATSPERZ, EDN3, RAMAC, ANXA2, PRPH2, IER5,
H1-4, VN1R1, CD8B, TPTE, KRTAP13-4, CDH19, LGALS12, EHBP1L1, ARL13A, SLC2A2, TUBA4B, PLAAT4, PCDHB6, SLC36A3, TENT5D, CPN2, LGALS7B, TIMM50, AMIGO1, ALB, TRPC5OS, CSNK2A3, RAMP3, TEX38, ROBO4,
ERVFRD-1, SLC2A5, ODR4, OR51I2, RFC3, IRAG2, SCN2A, C9, PDE1A, KLHL31, DEFB134, SOWAHA, CLDN22, MACROD1, IER5L, KCNK4, SLC6A7, RSPH1, AGR3, UCHL5, APOD, SCN3A, IRF8, TEX12, TOP1,
SPRR2F, SLC28A2, SSTR5, RPS16, SURF2, NAPSA, MEP1B, AVP, MPIG6B, MYH13, GTF2F1, TCN1, YIPF7, APBB1IP, TRIM31, AMDHD1, ADAP2, LCA5, KHDRBS2, EIF2S2, CXorf58, AQP5, TNFSF15, RPS3, MRPL20,
TUBB8, LEFTY1, AJM1, SBSPON, SOWAHB, ABTB1, DUS2, ZNF823, CAMK2A, MTTP, PSMC6, PTPRA, PTGDS, KLRF1, PRIMPOL, IL12A, LBHD1, CELF3, DNAJC22, GOSR2, RPL8, OR5V1, EFNB1, SPATA31G1, SFXN2,
FBXL8, TAF9B, C5orf22, GPX5, PRSS57, CNTNAP4, PTPN20, ERP27, LOC124902694, SPDEF, SFTPC, ANKRD33, ARL5C, TRIM7, ITIH6, ZBED6, BEST3, DPF3, LRRN4, CCN3, EIF1, KCNF1, FOXN4, KCNK9, AKAP17A,
ALDH8A1, PRB1, USP50, PTPN7, ABCC11, SLC17A6, NLRP2, SULT1A2
